# CHCA

Organism: Homo sapiens
Source: Harmonizome dataset DeepCoverMOA Drug Mechanisms of Action
Set type: drug perturbation
Association: gene-small molecule associations by differential expression of gene following small molecule perturbation
Measurement: protein expression by mass spectrometry

High expression (99):
- PIP (prolactin induced protein)
- P3H2 (prolyl 3-hydroxylase 2)
- PET117 (PET117 cytochrome c oxidase chaperone)
- RNF220 (ring finger protein 220)
- BAIAP2 (BAR/IMD domain containing adaptor protein 2)
- COPS4 (COP9 signalosome subunit 4)
- MDM4 (MDM4 regulator of p53)
- CETN1 (centrin 1)
- PGLS (6-phosphogluconolactonase)
- MIIP (migration and invasion inhibitory protein)
- HAUS7 (HAUS augmin like complex subunit 7)
- RPLP1 (ribosomal protein lateral stalk subunit P1)
- HBA1 (hemoglobin subunit alpha 1)
- TNS1 (tensin 1)
- MYL6 (myosin light chain 6)
- SUOX (sulfite oxidase)
- CDC37L1 (cell division cycle 37 like 1, HSP90 cochaperone)
- RAB5B (RAB5B, member RAS oncogene family)
- KIFC3 (kinesin family member C3)
- NDRG2 (NDRG family member 2)
- KIAA0232 (KIAA0232)
- COPZ1 (coat protein complex I subunit zeta 1)
- PEX5 (peroxisomal biogenesis factor 5)
- RPE (ribulose-5-phosphate-3-epimerase)
- WBP4 (WW domain binding protein 4)
- CCDC88A (coiled-coil and HOOK domain protein 88A)
- EPDR1 (ependymin related 1)
- HEMK2 (HemK methyltransferase 2, ETF1 glutamine and histone H4 lysine)
- NFU1 (NFU1 iron-sulfur cluster scaffold)
- UBE2G2 (ubiquitin conjugating enzyme E2 G2)
- COMMD8 (COMM domain containing 8)
- CACNA2D2 (calcium voltage-gated channel auxiliary subunit alpha2delta 2)
- LAMA3 (laminin subunit alpha 3)
- DDTL (D-dopachrome tautomerase like)
- RIMOC1 (RAB7A interacting MON1-CCZ1 complex subunit 1)
- N4BP3 (NEDD4 binding protein 3)
- DNPEP (aspartyl aminopeptidase)
- COMMD9 (COMM domain containing 9)
- TBC1D13 (TBC1 domain family member 13)
- COPE (coat protein complex I subunit epsilon)
- POLR2I (RNA polymerase II subunit I)
- EIF3K (eukaryotic translation initiation factor 3 subunit K)
- HAUS4 (HAUS augmin like complex subunit 4)
- ZNF185 (zinc finger protein 185 with LIM domain)
- RHOB (ras homolog family member B)
- ST3GAL4 (ST3 beta-galactoside alpha-2,3-sialyltransferase 4)
- LYPLA2 (lysophospholipase 2)
- USP19 (ubiquitin specific peptidase 19)
- UBQLN1 (ubiquilin 1)
- BANF1 (barrier to autointegration nuclear assembly factor 1)
- ELOB (elongin B)
- COQ9 (coenzyme Q9)
- IQGAP2 (IQ motif containing GTPase activating protein 2)
- NRF1 (nuclear respiratory factor 1)
- PDP2 (pyruvate dehydrogenase phosphatase catalytic subunit 2)
- PEX19 (peroxisomal biogenesis factor 19)
- ARHGAP39 (Rho GTPase activating protein 39)
- PPP3R1 (protein phosphatase 3 regulatory subunit B, alpha)
- TLE5 (TLE family member 5, transcriptional modulator)
- NUTF2 (nuclear transport factor 2)
- AMDHD1 (amidohydrolase domain containing 1)
- TNNC2 (troponin C2, fast skeletal type)
- MAZ (MYC associated zinc finger protein)
- ATP6V0D1 (ATPase H+ transporting V0 subunit d1)
- ZNF587B (zinc finger protein 587B)
- SELENOI (selenoprotein I)
- RAB6D (RAB6D, member RAS oncogene family)
- TRMT112 (tRNA methyltransferase activator subunit 11-2)
- ZNF623 (zinc finger protein 623)
- CACUL1 (CDK2 associated cullin domain 1)
- UBQLN2 (ubiquilin 2)
- ZNF706 (zinc finger protein 706)
- CBX3 (chromobox 3)
- TNFAIP1 (TNF alpha induced protein 1)
- RTN2 (reticulon 2)
- LYPLA1 (lysophospholipase 1)
- DCTN2 (dynactin subunit 2)
- TNKS2 (tankyrase 2)
- ZNF385B (zinc finger protein 385B)
- UCHL5 (ubiquitin C-terminal hydrolase L5)
- GPN3 (GPN-loop GTPase 3)
- HAUS1 (HAUS augmin like complex subunit 1)
- SERF2 (small EDRK-rich factor 2)
- BRK1 (BRICK1 subunit of SCAR/WAVE actin nucleating complex)
- CASTOR2 (cytosolic arginine sensor for mTORC1 subunit 2)
- CDIN1 (CDAN1 interacting nuclease 1)
- PUDP (pseudouridine 5'-phosphatase)
- MDK (midkine)
- PAFAH1B3 (platelet activating factor acetylhydrolase 1b catalytic subunit 3)
- CCDC90B (coiled-coil domain containing 90B)
- PGRMC1 (progesterone receptor membrane component 1)
- AHI1 (Abelson helper integration site 1)
- MTX2 (metaxin 2)
- ERBB3 (erb-b2 receptor tyrosine kinase 3)
- CSTF2 (cleavage stimulation factor subunit 2)
- HECA (HECA ribonucleoprotein granule regulator)
- GMIP (GEM interacting protein)
- ETV6 (ETS variant transcription factor 6)
- ECI1 (enoyl-CoA delta isomerase 1)

Low expression (98):
- FKBP1A (FKBP prolyl isomerase 1A)
- TTLL4 (tubulin tyrosine ligase like 4)
- PBLD (phenazine biosynthesis like protein domain containing)
- ARHGEF3 (Rho guanine nucleotide exchange factor 3)
- GPRC5C (G protein-coupled receptor class C group 5 member C)
- FTL (ferritin light chain)
- ENO1 (enolase 1)
- CKS1B (CDC28 protein kinase regulatory subunit 1B)
- MED22 (mediator complex subunit 22)
- POLR1H (RNA polymerase I subunit H)
- TMEM135 (transmembrane protein 135)
- SLC35B1 (solute carrier family 35 member B1)
- PYGO2 (pygopus family PHD finger 2)
- SH3BGRL2 (SH3 domain binding glutamate rich protein like 2)
- ACOT13 (acyl-CoA thioesterase 13)
- SH2B3 (SH2B adaptor protein 3)
- SNRPC (small nuclear ribonucleoprotein polypeptide C)
- CBR3 (carbonyl reductase 3)
- RAD51D (RAD51 paralog D)
- CDC42EP3 (CDC42 effector protein 3)
- FLNB (filamin B)
- PHLDB3 (pleckstrin homology like domain family B member 3)
- NDUFS6 (NADH:ubiquinone oxidoreductase subunit S6)
- AFAP1L1 (actin filament associated protein 1 like 1)
- ARSK (arylsulfatase family member K)
- HFE (homeostatic iron regulator)
- ZBTB47 (zinc finger and BTB domain containing 47)
- SOS2 (SOS Ras/Rho guanine nucleotide exchange factor 2)
- DKK1 (dickkopf Wnt signaling pathway inhibitor 1)
- BCORL1 (BCL6 corepressor like 1)
- TANC2 (tetratricopeptide repeat, ankyrin repeat and coiled-coil containing 2)
- DUSP5 (dual specificity phosphatase 5)
- HSPE1 (heat shock protein family E (Hsp10) member 1)
- SYTL1 (synaptotagmin like 1)
- DGCR2 (DiGeorge syndrome critical region gene 2)
- ETV5 (ETS variant transcription factor 5)
- SELENOK (selenoprotein K)
- ADGRF1 (adhesion G protein-coupled receptor F1)
- TMEM184B (transmembrane protein 184B)
- KDELR1 (KDEL endoplasmic reticulum protein retention receptor 1)
- CRPPA (CDP-L-ribitol pyrophosphorylase A)
- ZBTB45 (zinc finger and BTB domain containing 45)
- JAK3 (Janus kinase 3)
- SIGIRR (single Ig and TIR domain containing)
- PCSK9 (proprotein convertase subtilisin/kexin type 9)
- ZMAT3 (zinc finger matrin-type 3)
- TAX1BP3 (Tax1 binding protein 3)
- FAM241A (family with sequence similarity 241 member A)
- ADCY10 (adenylate cyclase 10)
- ABTB1 (ankyrin repeat and BTB domain containing 1)
- DERL1 (derlin 1)
- CTSC (cathepsin C)
- VGF (VGF nerve growth factor inducible)
- C2orf42 (chromosome 2 open reading frame 42)
- ARHGAP23 (Rho GTPase activating protein 23)
- TEC (tec protein tyrosine kinase)
- ELK3 (ETS transcription factor ELK3)
- TIGD5 (tigger transposable element derived 5)
- MT-ND4 (mitochondrially encoded NADH dehydrogenase 4)
- DHRSX (dehydrogenase/reductase X-linked)
- RGN (regucalcin)
- TPM4 (tropomyosin 4)
- BRF2 (BRF2 general transcription factor IIIB subunit)
- ZNF428 (zinc finger protein 428)
- AP1S1 (adaptor related protein complex 1 subunit sigma 1)
- MVB12B (multivesicular body subunit 12B)
- ZDHHC23 (zDHHC palmitoyltransferase 23)
- TPBG (trophoblast glycoprotein)
- SMIM19 (small integral membrane protein 19)
- TAPT1 (transmembrane anterior posterior transformation 1)
- TFAP4 (transcription factor AP-4)
- SEC22A (SEC22 homolog A, vesicle trafficking protein)
- ZC4H2 (zinc finger C4H2-type containing)
- FAM110C (family with sequence similarity 110 member C)
- RAMAC (RNA guanine-7 methyltransferase activating subunit)
- BOLA1 (bolA family member 1)
- SP140L (SP140 like nuclear body protein)
- NDUFB6 (NADH:ubiquinone oxidoreductase subunit B6)
- LSM11 (LSM11, U7 small nuclear RNA associated)
- RAD54L (RAD54 like)
- CEP112 (centrosomal protein 112)
- PHF1 (PHD finger protein 1)
- ARHGEF4 (Rho guanine nucleotide exchange factor 4)
- NEBL (nebulette)
- CD2BP2 (CD2 cytoplasmic tail binding protein 2)
- HAUS8 (HAUS augmin like complex subunit 8)
- DENND5A (DENN domain containing 5A)
- CFAP418 (cilia and flagella associated protein 418)
- RETREG2 (reticulophagy regulator family member 2)
- CALU (calumenin)
- RANBP17 (RAN binding protein 17)
- CTPS1 (CTP synthase 1)
- GFOD1 (Gfo/Idh/MocA-like oxidoreductase domain containing 1)
- FTH1 (ferritin heavy chain 1)
- GET1 (guided entry of tail-anchored proteins factor 1)
- RCN1 (reticulocalbin 1)
- OTUD7A (OTU deubiquitinase 7A)
- ARSB (arylsulfatase B)

Link: https://pubchem.ncbi.nlm.nih.gov/compound/5328791
